Set: 4-PPBP
Species: Homo sapiens
Database: Enrichr library LINCS L1000 Chem Pert Consensus Sigs
Set type: genes differentially expressed after treatment with a drug or compound
Resource: https://maayanlab.cloud/sigcom-lincs/#/Download

Up-regulated or higher (247):
ABHD17B, ACAT1, ACLY, ACTC1, ADAMDEC1, ADH1C, AK2, AKR1B1, AKR1C3, ALDH2, AMZ2, ANP32A, ANXA1, ANXA6, AP1S2, AP3B1, APLP1, APOBEC3B, ARHGAP15, ARL5A, ARPC1A, ASPH, ATG12, ATG5, ATP5F1C,
ATP5PD, B9D1, BAG3, BAX, BCCIP, BHMT, C1QBP, CA2, CALR, CANX, CAPN6, CAPZB, CCND2, CCNG1, CD164, CD48, CD59, CD99, CDC37, CEACAM6, CHGB, CHMP5, CNN3, COMMD10, COTL1,
CRLF1, CSTA, CTSS, CYB5A, CYBA, CYC1, CYP2J2, CYTL1, DCAKD, DDIT4, DDOST, DNAJC7, DUSP1, EAF2, EIF2S3, EIF4EBP1, EIF5, EIF5A, ELAVL1, EMP3, EXOSC5, FABP5, FABP6, FAM216A, FBN2,
FCGRT, FDX1, FGL2, FHL1, FKBP11, FNDC3B, FOXF1, FXYD6, GAL, GART, GDE1, GLIPR1, GLRX3, GLUD2, GNAQ, GNS, GOLIM4, GPX1, GSN, GTF2A2, HACD3, HDGFL3, HERPUD1, HLA-DMB, HLA-DPA1,
HLA-DPB1, HLA-DQA1, HLA-DQB1, HLA-DRA, HLA-DRB1, HMGA2, HP1BP3, HSPA14, HSPA4, HSPB1, ID1, ID3, IFI44L, IFIT1, IFITM3, IFRD2, IGFBP3, IRF8, ISCU, ISG15, ITGA6, ITM2C, ITPRID2, JAM3, JCHAIN,
KIF5B, KRT10, LGALS1, LGALS2, LILRA4, LSM4, LYZ, MAB21L2, MAN2A1, ME2, METTL5, MIF, MRPL23, MRPL42, MRPS12, MRPS16, MS4A12, MS4A6A, MTHFS, MYL9, MYO1B, MZB1, NCK1, NDUFA7, NDUFB6,
NFYA, NMD3, NME4, NNT, NPR3, NQO1, NREP, OLFML2A, OSGEPL1, OXA1L, PAICS, PALLD, PAM16, PDAP1, PDE8A, PDIA4, PDSS1, PIBF1, PIGP, PIGR, PLAC8, PLEKHF2, PLN, PNO1, POLR2I,
POLR2J2, POSTN, PRDX3, PRMT1, PSAT1, PSMD10, PTER, PTP4A1, PTPRN2, PXMP2, PYCARD, RAB1A, RAB20, RAB32, RAB5C, RABEPK, RAC2, RAD51C, RBBP4, RBM3, RBMS1, RDX, RFC2, RGS1, RGS19,
RHOB, RIDA, RNASE6, RNF130, RPE, RSL1D1, RSL24D1, RSU1, RUVBL2, RXRA, SATB2, SELENOT, SELENOW, SERPINI1, SET, SLC16A1, SLC26A2, SLC2A4RG, SLC39A6, SLC4A4, SLC9D1, SMU1, SNRNP25, SNRNP40, SNX7,
SPATS2L, SPTBN1, SRSF1, SRSF10, SSR3, SSR4, STT3A, TGFBI, TIMP3, TMEM14A, TMEM230, TOMM22, TPD52L2, TPM4, UBE2G2, UCHL1, WDR1, YBX3, YIPF5, YME1L1, YWHAH, ZBTB35

Down-regulated or lower (248):
USP22, COL6A3, RAI2, OSBPL8, FAT1, MAF, SCML1, CRNKL1, USP1, SELENBP1, RESF1, ACBD3, SLC25A44, NID2, PDGFRL, NUP50, ALDH5A1, BHLHE41, DNAJB12, CCNA1, RGS16, ISLR, COL1A2, DNAJB1, HP,
CDIPT, LRRC15, JUND, RBPJ, CEMIP, TRPS1, PTHLH, SGPL1, LPGAT1, MAP3K4, ADGRG2, PEG10, CYP1B1, ATF5, RNF19B, CILP, SLC19A2, KLK11, PLA1A, HECA, LAMC2, IER3, EPB41L2, TMX4, UBA1,
F5, ARHGEF12, DUSP4, SUSD6, DCN, COL3A1, SRSF11, SPOCK1, NET1, CRISP3, PAEP, CRYBG1, BCL3, KRT14, FOSB, PPP4R1, PANK2, LUM, PCNA, MMP2, MMD, DPYSL2, ATMIN, IGF1, PTGIS,
RBM15, PELI1, IL1RAP, CBX3, DUSP5, MINK1, MXRA5, AMIGO2, BCL2L1, VEGFA, EGR3, AMOTL2, MLPH, PPP2R1B, BICC1, RSBN1, CCL4, BGN, CRISPLD2, SFRP4, AREL1, EGR2, PMEPA1, STEAP1, TENT4A,
KLF10, CTCF, RAPGEF2, ELF3, IL13RA2, CFH, KLK10, GNPTAB, FAM111A, TDO2, COL1A1, RNMT, ZNF266, MSH6, CASP3, NR4A1, NNMT, IL1R1, GDF15, SRD5A1, AEBP1, ADARB1, LGALS3, PPP1R16B, CELSR2,
CXCL8, COL5A2, FRMD4B, ZCCHC14, GFPT2, AGTR1, TSN, BAZ2B, CFB, NDRG1, GMNN, HMGCS1, TERF2IP, NAMPT, GCH1, SLC30A1, CAMSAP2, CFD, VPS4B, DPYSL3, G3BP1, MAPK1IP1L, AP5M1, MPRIP, GPR137B,
ATP8A1, PFKFB3, NPTX2, TCN1, WWP2, EGR1, CCN2, FAM3C, PTPRA, LBH, CAMK2N1, MMP19, DOCK9, IRS1, F13A1, RRBP1, NEDD9, ACSL1, INHBB, CXCL1, LCN2, KRT23, ICE1, GREB1, MCL1,
ELF4, ZC3H12A, SACM1L, MIOS, PHLDA1, TRIP10, KLHL2, APOD, SCNN1A, GAS1, MME, STK26, NKX3-1, FDFT1, NOTCH2NLA, VDR, DCLK1, PDGFRA, SIRT1, SQSTM1, PDLIM5, PLEKHM1, GOLGA8A, UBQLN2, GBP2,
NCOA2, CDH1, RNF144A, ADCY1, GOLGA8H, CYTH1, TRIB1, TUBB2B, TBPL1, COL11A1, GLDC, MSMO1, PER2, MMP7, WDR47, MAP3K5, KRT17, THBS2, LIF, ASS1, DUSP6, GMPR, TFAP2C, COL6A2, FOSL2,
WT1, CXCL2, LY75, BLCAP, NBL1, UBE2D1, IRF2, E2F3, FBLN1, SECISBP2L, HOMER1, TACSTD2, COMP, PHLDA2, ADGRG6, SF3A2, COL6A1, HACD2, JAG1, MTUS1, GABRE, PIM1, LGALS8
